# CPC001 PC3 24H-nsc 693868-10.0

Organism: Homo sapiens
Source: Enrichr library LINCS L1000 Chem Pert
Set type: genes differentially expressed after treatment with a drug or compound
Resource: https://clue.io/

Up-regulated or higher (12):
- AKT3 (AKT serine/threonine kinase 3)
- KBTBD2 (kelch repeat and BTB domain containing 2)
- CALM1 (calmodulin 1)
- CD320 (CD320 molecule)
- IGF1R (insulin like growth factor 1 receptor)
- MAPKBP1 (mitogen-activated protein kinase binding protein 1)
- ASPN (asporin)
- KLHL26 (kelch like family member 26)
- KRT5 (keratin 5)
- KCNJ12 (potassium inwardly rectifying channel subfamily J member 12)
- RELB (RELB proto-oncogene, NF-kB subunit)
- DUSP7 (dual specificity phosphatase 7)

Down-regulated or lower (10):
ASS1, CACNB1, CPS1-IT1, DSCR4, GRM5, NPAS2, PTPRC, TAF6, UBE3C, XK
